CPC012 PC3 24H-BRD-K45842176-10.0
Homo sapiens, Enrichr library LINCS L1000 Chem Pert

Set type: genes differentially expressed after treatment with a drug or compound
Resource: https://clue.io/

Up-regulated or higher (44):
ACSF2, ADH5, AKAP13, ASPN, ASRGL1, C2CD5, CASKIN2, CDC14A, CDHR1, CEP72, CEP76, CORO1A, CPD, DTNA, EDA, GABBR2, GRID2, HAVCR1, HIC2, HSPA1L, IL16, IL27RA, ITGB3, ITM2B, KAT7,
KCNMA1, KCTD14, KHDRBS3, KIF18B, KRT4, MSX1, NEU2, NPBWR2, NR0B1, NR0B2, PATJ, PIN1P1, PRY, PTGDR, SNCA, SRCAP, TCP11L1, TM4SF1, WASHC3

Down-regulated or lower (17):
- ANKRD10 (ankyrin repeat domain 10)
- AP1M2 (adaptor related protein complex 1 subunit mu 2)
- ARID4B (AT-rich interaction domain 4B)
- ARPP19 (cAMP regulated phosphoprotein 19)
- CASP2 (caspase 2)
- CIB2 (calcium and integrin binding family member 2)
- DAXX (death domain associated protein)
- FOXG1 (forkhead box G1)
- GABRA4 (gamma-aminobutyric acid type A receptor subunit alpha4)
- GP2 (glycoprotein 2)
- HLA-DMA (major histocompatibility complex, class II, DM alpha)
- LINC01565 (long independently transcribed non-coding RNA 1565)
- LSR (lipolysis stimulated lipoprotein receptor)
- OXCT1 (3-oxoacid CoA-transferase 1)
- PRKAR1B (protein kinase cAMP-dependent type I regulatory subunit beta)
- SGCB (sarcoglycan beta)
- TERT (telomerase reverse transcriptase)
